Set: LJP008 A549 24H-azacitidine-10
Species: Homo sapiens
Database: Enrichr library LINCS L1000 Chem Pert
Set type: genes differentially expressed after treatment with a drug or compound
Resource: https://clue.io/

Up-regulated or higher (124):
- KLF4 (KLF transcription factor 4)
- SLC7A1 (solute carrier family 7 member 1)
- TAF1D (TATA-box binding protein associated factor, RNA polymerase I subunit D)
- XBP1 (X-box binding protein 1)
- SMAD1 (SMAD family member 1)
- BRD4 (bromodomain containing 4)
- SMARCA4 (SWI/SNF related BAF chromatin remodeling complex subunit ATPase 4)
- PPP1R15A (protein phosphatase 1 regulatory subunit 15A)
- CCDC93 (CCC complex scaffolding subunit CCDC93)
- YARS1 (tyrosyl-tRNA synthetase 1)
- CAB39 (calcium binding protein 39)
- RSL1D1 (ribosomal L1 domain containing 1)
- ASNS (asparagine synthetase (glutamine-hydrolyzing))
- S100A2 (S100 calcium binding protein A2)
- FNTA (farnesyltransferase, CAAX box, subunit alpha)
- KLHL21 (kelch like family member 21)
- RBM28 (RNA binding motif protein 28)
- ATF3 (activating transcription factor 3)
- SPEN (spen family transcriptional repressor)
- PPRC1 (PPARG related coactivator 1)
- DNAJB2 (DnaJ heat shock protein family (Hsp40) member B2)
- RND3 (Rho family GTPase 3)
- DDX10 (DEAD-box helicase 10)
- COL6A2 (collagen type VI alpha 2 chain)
- WDR43 (WD repeat domain 43)
- LRIG1 (leucine rich repeats and immunoglobulin like domains 1)
- JUN (Jun proto-oncogene, AP-1 transcription factor subunit)
- ZC3H15 (zinc finger CCCH-type containing 15)
- UTP14A (UTP14A small subunit processome component)
- AFG2B (AAA ATPase AFG2B)
- SNAI2 (snail family transcriptional repressor 2)
- FHL2 (four and a half LIM domains 2)
- CLC (Charcot-Leyden crystal galectin)
- NOC3L (NOC3 like DNA replication regulator)
- IFRD1 (interferon related developmental regulator 1)
- BTG3 (BTG anti-proliferation factor 3)
- DDX21 (DExD-box helicase 21)
- ZNF423 (zinc finger protein 423)
- INPP1 (inositol polyphosphate-1-phosphatase)
- FEZ2 (fasciculation and elongation protein zeta 2)
- ANXA3 (annexin A3)
- AKAP8L (A-kinase anchoring protein 8 like)
- H1-0 (H1.0 linker histone)
- PRPF4 (pre-mRNA splicing tri-snRNP complex factor PRPF4)
- PELI1 (pellino E3 ubiquitin protein ligase 1)
- TGFA (transforming growth factor alpha)
- TWNK (twinkle mtDNA helicase)
- LOC388796
- WDR3 (WD repeat domain 3)
- UPP1 (uridine phosphorylase 1)
- PMAIP1 (phorbol-12-myristate-13-acetate-induced protein 1)
- CXCL2 (C-X-C motif chemokine ligand 2)
- PRKCQ (protein kinase C theta)
- BMP2 (bone morphogenetic protein 2)
- NIBAN1 (niban apoptosis regulator 1)
- SLC35F2 (solute carrier family 35 member F2)
- ZNF593 (zinc finger protein 593)
- CXCL13 (C-X-C motif chemokine ligand 13)
- NOP2 (NOP2 nucleolar protein)
- KRT14 (keratin 14)
- HOMER2 (homer scaffold protein 2)
- DPH2 (diphthamide biosynthesis 2)
- PUS7 (pseudouridine synthase 7)
- RRAGD (Ras related GTP binding D)
- DNAJC6 (DnaJ heat shock protein family (Hsp40) member C6)
- PFDN2 (prefoldin subunit 2)
- CHERP (calcium homeostasis endoplasmic reticulum protein)
- DUSP7 (dual specificity phosphatase 7)
- PRRC2C (proline rich coiled-coil 2C)
- DNTTIP2 (deoxynucleotidyltransferase terminal interacting protein 2)
- FOXO3 (forkhead box O3)
- PUM3 (pumilio RNA binding family member 3)
- NOAZFP (nucleolar atypical zinc finger)
- CXCL1 (C-X-C motif chemokine ligand 1)
- SFN (stratifin)
- KRT6A (keratin 6A)
- JCHAIN (joining chain of multimeric IgA and IgM)
- CXCL3 (C-X-C motif chemokine ligand 3)
- SACS (sacsin molecular chaperone)
- NOTCH1 (notch receptor 1)
- CXCL8 (C-X-C motif chemokine ligand 8)
- TRIB3 (tribbles pseudokinase 3)
- ZNF410 (zinc finger protein 410)
- GPM6B (glycoprotein M6B)
- GADD45A (growth arrest and DNA damage inducible alpha)
- ITCH (itchy E3 ubiquitin protein ligase)
- KDM3A (lysine demethylase 3A)
- CEBPG (CCAAT enhancer binding protein gamma)
- LTF (lactotransferrin)
- MGA (MAX dimerization protein MGA)
- WDR74 (WD repeat domain 74)
- ESF1 (ESF1 nucleolar pre-rRNA processing protein)
- ISG20 (interferon stimulated exonuclease gene 20)
- STK26 (serine/threonine kinase 26)
- ETS1 (ETS proto-oncogene 1, transcription factor)
- SLC1A4 (solute carrier family 1 member 4)
- SNW1 (SNW domain containing 1)
- TTC4 (tetratricopeptide repeat domain 4)
- WAPL (WAPL cohesin release factor)
- MICALL1 (MICAL like 1)
- THUMPD2 (THUMP domain 2 tRNA and snRNA guanosine methyltransferase)
- EIF5B (eukaryotic translation initiation factor 5B)
- TFB2M (transcription factor B2, mitochondrial)
- DDIT3 (DNA damage inducible transcript 3)
- YRDC (yrdC N6-threonylcarbamoyltransferase domain containing)
- LARP6 (La ribonucleoprotein 6, translational regulator)
- STC2 (stanniocalcin 2)
- NOLC1 (nucleolar and coiled-body phosphoprotein 1)
- KRT5 (keratin 5)
- C21orf91 (chromosome 21 open reading frame 91)
- OTUD4 (OTU deubiquitinase 4)
- ARHGEF2 (Rho/Rac guanine nucleotide exchange factor 2)
- SNAPC1 (small nuclear RNA activating complex polypeptide 1)
- ATF4 (activating transcription factor 4)
- DNAJC2 (DnaJ heat shock protein family (Hsp40) member C2)
- ODC1 (ornithine decarboxylase 1)
- AGO2 (argonaute RISC catalytic component 2)
- GABPB1 (GA binding protein transcription factor subunit beta 1)
- KCMF1 (potassium channel modulatory factor 1)
- KRT6B (keratin 6B)
- HK2 (hexokinase 2)
- CEBPA (CCAAT enhancer binding protein alpha)
- MRPS30 (mitochondrial ribosomal protein S30)
- UBR4 (ubiquitin protein ligase E3 component n-recognin 4)

Down-regulated or lower (167):
ABCC3 ADA2 ADAM10 ADD3 ALDH1A1 ALOX5 ALOX5AP AMACR ANXA4 APLP2 ARL6IP1 AZGP1 B3GNT1 BAMBI BHLHE40 BICC1 BSG BTG2 CALD1 CAMK2N1 CARHSP1 CARMIL1 CAT CAV2 CCL2
CCN2 CCND3 CCNG1 CCNG2 CD24 CDH6 CEMIP2 CETN2 CFI CP CRIP2 CRYZ CTSB CYBA CYP3A5 DBI DDB2 DDIT4 DEFB1 DHFR DHRS3 DNM1 DOK4 DPYSL2 DPYSL3
ELF3 F2R FDXR FGA FGB FXYD2 G6PD GABRA5 GGT1 GLRX GM2A GNS GPX3 HMG20B HMMR HPGD HSPA1A HSPB1 ID1 ID2 ID3 IGFBP3 IMPA2 ITFG1 ITGB2
ITGB5 KCNJ16 KCNMA1 KIF20A KRT8 LBH LGR4 LIG1 LIPA LITAF LXN LY6E MARCKSL1 MEGF9 MGP MGST3 MPC2 MS4A4A MTUS1 MYD88 NIPSNAP1 NNMT NPTX1 NUCB2 OPN3
OSBPL10 P4HB PBX1 PCP4 PCSK1 PCYOX1 PDE4B PEG10 PLCXD1 PLOD2 PON2 PRKCB PRSS23 PTTG1 RAB26 RAB40B RAP1GAP RARRES1 RARRES2 RBL2 RNF128 RPA3 RPS27L S100A4 SARAF
SCNN1A SCP2 SGK1 SH3BGRL SKAP2 SLC16A4 SLC1A1 SLC26A2 SLC3A1 SLC4A4 SMARCA1 SNAP25 SNRNP25 SNX10 ST3GAL5 STC1 STK32B STMN1 TGFB1 TGFBR2 TGM2 THBS1 TLE5 TM4SF1 TMEM14A
TMT1A TNFSF10 TOX3 TPM1 TPM2 TRIM22 TSPAN13 TUBA1A TUBB TWF2 UCP2 UGT2B28 VAMP3 VCAN VDAC1 WWTR1 ZMAT3
